Organism: Homo sapiens
Source: Enrichr library L1000 Kinase and GPCR Perturbations
Set type: genes differentially expressed after knockdown, knockout, mutation or overexpression of the named gene
Resource: https://clue.io/

Up-regulated or higher (300):
IFNA1, RANBP3, INPP5J, VAV2, PCGF3, ZNF224, SLC19A4P, PHLDB1, PTPRS, MLL4, TTC21B, ZFHX2, EML2, SEZ6L, PRSS53, CD300C, SLC66A1, CCDC33, ADAMTS7, PMS2P4, LOC100093698, PVT1, RPL30, CMKLR1, NLRP3,
KCNQ4, ST7L, H3C12, EFNA5, H4C7, PIGL, MUC8, NTN3, PRKCE, ZNF385D, GPR161, DHRS12, PNPLA6, LMTK2, MAPK11, FCGR1A, VPS16, INPP5K, RAB35, LOXL3, CAV3, OMP, TRAPPC6A, ERICH1, OCM2,
INTS15, AP2A2, MAP9, RLBP1, ZNF345, LOC100294145, DOP1A, TP73, SCAND2P, KSR1, OSBPL7, PXN, FGD2, PRX, PRKG1, OR1F2P, EPS15L1, KLF17P1, LINC00574, MYH15, GHSR, CRHR1, TICAM1, MEF2D, RPS24,
SLC6A7, CABP2, DOT1L, GHR, PCDHGA1, RBPJL, NEUROD2, MYH14, PTGDR, CROCCP3, GRIA4, GH2, LMNA, NCOR2, LOC100131532, ATP2B3, NPAS1, C1orf21, CUBN, DOCK6, RASGRF1, HTR1A, ZNF343, MOS, COL19A1,
SHISAL1, CACNA1G, PPY, MOGAT2, DUSP21, GPKOW, TREH, SSTR4, MYO7A, HIF3A, TRPM2, POU2F2, MED25, CA5B, P2RX2, CDKL5, RBM6, MAU2, MTRF1L, HAND2-AS1, LILRB5, SCARB1, PRLR, GNRHR, KLHL18,
ZHX3, TRPC7, SLC12A9, TRIM23, SEMA3E, IGH, OPN1SW, RGR, OSGIN2, GPR45, PKD1L1-AS1, PRDM10, CBX8, CACNG2, KIR3DL1, ARHGEF38, DCAF4, TRIM46, GJA9, HAND2, SCNM1, FFAR3, PCDHA6, SLC26A1, DNAH2,
DNASE2, MAML3, SPEG, PDE7B, BRF1, CLSPN, DESI2, BMP15, AVPR1A, CADM4, AHI1, SLC22A2, DENND6B, EMX1, RNF6, MAST2, CDK5R1, ARSD, OR2C1, LOC100507164, ZNF576, APOL5, CXCR5, KIAA1654, PRPH2,
KCNJ5, RANBP1, PCDHGA9, HECW1, SLC22A13, LSM14A, TAF1B, NENF, PLAAT2, IL1RAPL2, NEU3, PLOD3, CHRNA1, NPHS1, PDE12, GIPR, RCVRN, ARHGEF15, INSR, SIGLEC8, OR2S2, TOM1L2, HOXD9, PPP1R37, GNAT1,
PPIEL, LIM2, CHRNE, KCNJ6, NRL, KCNC2, LOC730227, CACNA1C, ASIC4, CRX, PFDN6, PDE6B, CEMP1, MC2R, PRR34, LOC220077, TAS2R1, SLC7A4, NHERF4, KRTAP1-3, H2AP, RAP1GAP, WNT8B, GNAS, SLC25A4,
CC2D1A, EPM2A, ANP32CP, CHRND, USP2, RXRB, OR1A1, PLEKHG3, A4GNT, OR7C2, SIRT4, SLC2A11, NRDE2, KRT83, PTH1R, DCAF13, ASIC1, ZNF34, TACR2, ALX3, NEUROD4, CHRM5, PPARA, CCDC40, RECQL5,
RPS15, SP3P, RPL37, CBLB, FLJ13224, MGAT3, JAK3, TACR1, SPTBN5, AANAT, CEP104, SIRT2, MMP24, HSD17B14, GPR132, TTC38, EDA, CCR8, PCDHA3, LOC100288594, CHRNA4, RASL10A, ZNF696, LOC157562, DOC2B,
ADAM30, MYT1, PDIA2, KCNA1, ZNF133, HTRA1, ZNF221, IFT54, KCNE1, GJA3, CYP2U1, KIR2DS3, TTC22, AFF2, GPR75, MAGIX, LAT2, ZNF335, GFER, NECTIN1, CNR2, TLX2, EXOC7, ZNF839, PDE1C

Down-regulated or lower (300):
LINC00837 ART4 SLC66A3 RPA4 CEP68 ZIC4 ACRV1 KIT SSTR1 KCNA4 ZNF609 SCN11A WDR11 ATG13 NDST3 SENP2 LPO ECPAS AMELX NCBP1 THAP11 NOL10 ABCB11 DCAF15 POLR2A
SNRNP27 ROS1 EDRF1 RPS15A ACVR1B ACOT9 CD226 TAS2R14 CELF1 SSX3 NUDT13 RPS7 FBXO41 CRYBA1 CCNH ELK4 ADAM23 AFTPH RPL9 NDUFAF5 BTRC NUDT7 PPP1R3A LOC100130331 VPS54
FNDC8 RPL17 SRBD1 SSR1 AKAP3 RARA HNRNPA3P1 TRAFD1 SLC45A2 BDH1 FSTL4 ATP6V0B ST8SIA2 DCAF1 ATXN3 XRCC4 GTPBP8 ABI2 C2orf42 BLTP3B PPP1R7 ALG3 EEF1A1 QTRT2 ADAMTS20
MAP2K5 CDC14A NAGK HTR1D TMA16 AKAP4 FKBP3 NUP214 RHEB GNPDA1 HNRNPUL2 SLC67A2 GIN1 VPS4A TULP2 GNRH1 RPS19 PCYT1B FOXD2 CNNM1 ACSBG2 SPAG7 RTF1 JUN AGFG1
ZNF710 DCAF17 PPP2R5A BRD8 RBMXL2 FAM149B1 TMCO6 RPS2 H2AX RPL39 OARD1 ZCCHC4 SLC30A3 ZC3H7B RPLP0 MAGEB4 MS4A2 ERI3 DCTN1 ZFR2 IQCB1 TBL2 MKLN1 RPL7 SEC61B
USP46 NSMAF ERI2 AGFG2 NKX2-1 GOLT1B ETFB SLC25A30 LDHB CHML H2BC14 LOC100287483 MUC7 CNOT1 STX17 ANXA7 STAMBP PCNX2 SKP1 AGO1 TCEA2 CT62 RPS14 SMAD4 PGRMC1
CDC25C FBXO22 FAM53C MYO7B ARPP19 SEC23IP NABP1 F2RL3 IFT25 SLC39A2 LRCH4 GAPDH ADCY10 EDAR CRB1 SLC2A8 H2BC3 SNRNP200 GAN TMEM208 FAM182B CAMKK2 DGUOK SNHG3 RBM19
PCDHB8 SCYL3 RCHY1 BCL2L11 CREG1 LRRC37BP1 RNF121 CCNT2 SCARF1 LDHAL6B NRF1 NUP188 RPL41 ATP6V0A2 GPR50 RPSA MLLT10 REEP5 SMR3A GABRG3 MKRN2 PHF24 ACTL7B DPY19L1P1 H4C13
VAMP5 RPLP1 RPS2P45 VIPAS39 UBE2O SLC39A9 RGS14 IFNA6 CYLC2 DLD SETD1A SLCO5A1 GP6 PRDM16 PADI4 MYCBP SP1 PON1 AOC2 TRMO SLC14A2 INPP5B DEFB126 AQR LCN1
LOC145678 HUWE1 CBL TNFRSF4 DYRK1A MAX PYGL MRM1 EPPIN ZNF197 CYP2R1 NR6A1 PLCB2 CACTIN LARGE1 AURKA SOX30 C2CD2L ERCC8 AZGP1P1 ZNF639 NACA2 TRAIP NAA50 DCC
DOLK HTATIP2 LSM4 CFAP46 MSRB1 TRDMT1 AP4S1 PRKAA2 RFX3 C22orf31 PCMT1 LHCGR KLF8 SLITRK2 LGALS8 SLC30A5 SNAPC5 RPS12 KCNJ4 ITGAE UPF2 WDR33 ANP32B TIMELESS H2BC15
CYP2F1 GPR25 ARK2N PRPS1L1 FOXL1 ABITRAM GFUS VAC14 MBD2 KDM4D PHAF1 POU4F2 ANKRD40 EIF5B ADAM20 KRT84 SCLY CEP72 KIF2A FOXD3 UBE2E1 RDH8 ZNF280B IL17A GLI2

Gene set: MAP2K5 knockdown 96h A375
